Organism: Homo sapiens
Source: Harmonizome dataset Tahoe Therapeutics Tahoe 100M Perturbation Atlas
Set type: drug perturbation
Association: gene-drug perturbation associations by differential expression of gene following drug perturbation
Measurement: gene expression by RNA-seq

Increased expression (63):
SBF2, FN1, JARID2, ATP13A3, COL5A2, PKM, TENM3, HERC4, ZFAND3, FMNL2, RIGI, TBC1D22A, NAP1L1, MLLT10, BTAF1, ITGB1, KLF7, SCD, COL6A3, SERPINA1, JMJD1C, HSP90AB1, EEF2, ANO6, MMAB,
HIVEP2, ELOVL5, SMYD3, CNKSR3, FTL, NAV2, STC1, BBX, PTPRM, NALF1, B2M, SLC38A2, KMT2C, MARCHF6, WAC, DST, BRWD1, HSPA5, KMT2E, ESYT2, NFAT5, TAS2R14, PPP6R3, PLOD2, GPC6,
GSK3B, SPAG9, IMMP2L, MT2A, RBM39, RAB1A, LMO7, OGA, HSP90B1, RUNX1, IGF2, AFF1, DSCAM

Decreased expression (63):
GAPDH, TPT1, TMSB10, EFNA5, CD55, MYO1E, VIM, ERC2, GPRC5A, GBE1, NDRG1, CANX, HMGA2, ALCAM, PTMA, PDE4D, PRKCA, COL5A1, IGFBP3, PLCB1, FLNB, PABPC1, MAP4K4, HNRNPC, EIF1,
CDH13, ZBTB20, RPS6, TTC3, P4HA1, RPS19, MYOF, RPS25, ASPH, PTK2, ERO1A, ERRFI1, SIPA1L3, ZSWIM6, RPL23, RPS8, ANXA2, SERPINE1, HSP90AA1, PARD3, EXT1, LDHA, MACF1, PSD3, FNDC3B,
PDE10A, AGAP1, SEMA3A, NAMPT, RPS12, VCL, SND1, TRIO, TPM4, PDLIM5, MCL1, RNF213, CXCL8

Gene list: Entrectinib_NCI-H596
Entrectinib perturbation in NCI-H596 cell line (Tahoe Therapeutics)
